BRD-K43775480
Homo sapiens, Harmonizome dataset LINCS L1000 CMAP Chemical Perturbation Consensus Signatures

Set type: small molecule perturbation
Association: gene-small molecule associations by differential expression of gene following small molecule perturbation
Measurement: gene expression by L1000 assay

Increased expression (210):
HS2ST1 OR1E1 RAB3GAP1 LIMS1 GAA PCSK5 ZNF701 PLAGL1 GOLGB1 OR1G1 ADAMTS9 LRP4 PRSS16 PLSCR2 BLVRA ADCY1 SNX29P2 TUG1 ADAMTSL4 C1QL1 PIM1 CCL2 CSNK1E PRKAR1A SYNE2
TGFBR3 CYLC2 RORB GUSB GPR161 DDX17 SERPINA6 ANXA9 HNRNPR ABL2 GPR132 MMP26 TPH1 PTHLH TUBA3D SRSF5 GAD1 CTSL GLI2 ANGPTL4 FILIP1L A4GNT EFNA1 CNDP2 SNX19
SEZ6L2 COL9A1 PER2 NECTIN2 KLHL22 OR11A1 SECISBP2L GCC2 ARAF ATP9B TAAR5 H2BC12 YLPM1 VENTXP1 NFYC BAIAP2L2 CCDC47 NAP1L1 ZNF268 OR3A3 MAGEA1 YTHDC2 LTB4R QTRT2 CYP2U1
UPK3B FOXJ3 ZC3H11A SOX18 FBXW4P1 FLOT2 MAT2A PLXNB3 TRIM9 LGALS13 ZNF212 VWA1 LAMA3 ADGRL1 LTBP4 NDNF MTMR3 GOSR1 FAM50A RECQL5 ACIN1 STXBP5L LAMA2 GFM1 ZNF654
MUC1 PTPN2 LSAMP SYNRG CX3CL1 OPRPN MYO7B TNFRSF8 MATN2 GOLPH3 SDHA DEPDC5 TGOLN2 FGF20 LRP1 KCNA1 HCFC1 GPKOW ZNF236 DPY19L1 RBBP7 CACNA1D SFPQ ISLR MYRF
ALLC ATF5 ZNF180 PRRC2C SMG9 WNT11 GRM7 MYO9A PCBD1 HNRNPDL GARS1 USP6NL ADAM29 SOX17 ELAC2 TNN TRIM68 SNRNP35 NEUROG3 ETV5 ZNF146 TSSK2 ZNF667 MAP1S KDM4D
SF3A1 AATF SLC30A1 SLC6A2 PRAME PRDM4 CCDC93 MCM3 GCKR DDX5 SLC20A1 PKNOX2 MICAL3 BPNT1 ABCA3 RNF24 LIG3 ATP9A TNXB CRYBG3 DKC1 SDHAP1 DDX23 FGF3 TERF1
NCALD DMP1 CRYBA4 ADGRG1 TTC19 SPO11 MFSD11 HARS2 CRAT SLC2A4 TPR PLCG1 FNBP4 ATG3 EP300 TRIM45 BICD1 NCOR2 TRIM33 MED1 YY1AP1 PLCXD1 HOXB6 MOB1A MARK3
NFE2 TNFRSF10B MAU2 LAMB2 FOXL2 LRP1B BRME1 GABRE DAG1 DDAH2

Decreased expression (215):
CD48, LPAR3, BCS1L, USPL1, TMEM209, ANAPC15, LDAF1, TRMT112, CBR1, GM2A, GPR65, RUVBL2, KIT, CHRNB1, XAF1, CCNB1IP1, NOP10, UBAC1, ASMTL, CSTA, MRPL44, IFI44L, IFIT1, PARP8, SNRPD2,
CD74, CEACAM6, IRF6, MYO1B, APOC2, FTL, DCAKD, RSAD2, SMU1, RRAGA, ICAM3, EAF2, AP1S2, EIF3I, LINC00339, ATG12, STK16, LONRF3, CYP27A1, SNCA, IFIT5, TIMM10, CCRL2, ADCY8, ST6GALNAC2,
UCP3, SSR3, LY86, JAM3, IFIT3, GATA2, HMGB1, SELENOW, PLPBP, CDK6, AIF1, C8orf44, OAS2, RRAGD, ARMCX1, POLE3, CTNNBIP1, DEF8, CYB5R4, PIK3R1, RBKS, EPHA4, UCHL1, C19orf53, LTA4H,
ASB6, CYBA, NT5C3A, HIKESHI, KLHL21, SLC9D1, BCL11A, POLR2L, SNRNP25, OGFRL1, CEP104, LST1, CRLF1, TAF12, TFAM, CSNK1A1, COPS2, IDI2-AS1, PLEK2, NDUFA7, ST3GAL5, NDC1, ESRP2, CD52, FBXL2,
DNAAF5, LHFPL6, XRCC4, IFI30, HTRA1, IFI44, ACP6, PPP3R1, EVI2A, GNPAT, LIAS, FOS, SAMHD1, UBL3, IFIT2, MALT1, PSMA7, CORO1A, CYP2R1, GAL, ARPC1A, CD69, MTPAP, GLUD1, TBC1D1,
PDSS1, STX17, FABP5, B4GALT1, PLN, NHP2, IKZF5, PYCARD, GMDS, HSPA14, ITGB5, IFIH1, PPP4R3A, SERTAD3, PTEN, QDPR, NOC2L, PRDX2, APOC1, PPID, CYB5R1, TZMP1, RIGI, S100A14, ISG15,
REEP5, RUNX2, STK25, RAB38, MILR1, IFT88, PUS7L, HACD3, CDKN2B, SUGCT, DLEU1, CD300A, TG, GUK1, ATG7, CCDC6, RFC3, ALDH3A2, RPS28, NTAN1, OSTF1, LY96, PHACTR1, ATF7IP, GALNT3,
HSP90B2P, AKR1B1, PERP, LYN, LY6D, POLR1D, MRPL57, RNASEH2B, SSUH2, SS18L2, TIAL1, NINJ2, HOXC10, ATP5MJ, ESD, AGO3, TCL1A, CAPN1, RBBP5, MAL, EXOSC5, MGAT4A, HLA-A, NCF1C, PRDM16,
MTA2, HERC6, TRIM13, CCL14, CASQ2, SLC37A4, CAPG, PAFAH1B2, MAPKAPK3, MED18, ITGB2, RPP30, ZNRD2, CRYL1, SNRPF
